# CPC014 MCF7 6H-BRD-K75081836-10.0

Organism: Homo sapiens
Source: Enrichr library LINCS L1000 Chem Pert
Set type: genes differentially expressed after treatment with a drug or compound
Resource: https://clue.io/

Up-regulated or higher (184):
HBS1L, MTF2, BMAL1, CD3E, CXCR6, AMT, KIF15, KIR3DL1, BIRC2, ENSA, KIAA0319L, APLNR, ZXDC, ADCYAP1, FKBP3, CHIT1, AGPAT3, ARHGAP28, ANKRA2, PLEKHM1, TAF9B, NCR3, ACO2, CD320, CEP68,
KAT2B, NFIB, EPHA3, LHCGR, CRH, CLASP2, ALDOB, AMDHD2, TEAD3, DKK3, LAMP2, TCP11L1, GTF2H3, ABCC3, CDKL3, CARD8, APOOL, BAX, AGPAT1, COL1A1, VWA7, PPP6R1, CSNK1G2, ATP6V0A1, CYP2C18,
APLP1, RELB, CS, HES1, MAPKAPK5, CCKBR, CCNA2, MIA2, SQOR, H2AX, LIMCH1, BTF3, PRY, LST1, CCNA1, CXCL11, HMOX2, C6orf120, C11orf71, ATXN2L, NOTCH1, PRPF18, ALAS1, NOP14-AS1, PSMA7,
RAB3GAP2, CGREF1, AKAP9, CFH, EDNRA, KAT8, DUSP1, CDKN2A, ARG2, ADAM20, ZWILCH, BEST2, ASL, GADD45A, CA5BP1, ANGPTL4, CACNA1F, TMEM131L, GRN, TEDC2, BNIP3, PRCP, IFT122, NEU2, SPIDR,
ZSCAN32, CNPPD1, ADIPOR1, MAP3K4, CAPN1, ANGPT2, COPS7B, CCL8, CA12, NSG2, HIGD1B, ARL4C, HERC6, FRS2, ASIP, DMTN, MXI1, TNFRSF25, CDS2, TCF20, ZWINT, ADCK2, HMGXB4, PAGR1, ZNF430,
APBB2, CD163, AMZ2, PPIG, AKR1C3, OGFRL1, GNAI3, DNASE1L3, ELP4, DHRS12, CRISP1, ECPAS, COCH, CD68, CLU, H2BC13, PATJ, DENND5B, DNAJB1, PLPBP, CTNNA1, ACAT2, GRIP2, BBX, POU3F2,
RASA1, SLC17A7, DST, ASRGL1, DCUN1D4, LHX3, APBA1, EN2, RBM6, TAF7L, CD8B, ZXDB, F7, APIP, DENR, CCDC144A, MACROH2A1, BAP1, AMHR2, DUSP22, GHR, DDX52, IKBKB, ZC3H7B, APAF1,
DNAH3, VCAM1, LAMA3, KIT, GOLGA1, ANK2, PLS1, WWC2, ETV2

Down-regulated or lower (152):
CD3G RFC2 ZNRF4 PSMC6 NOSIP TCERG1 CES2 FDFT1 CSPG5 CD7 TMCO1 ATP2C1 CISD1 POLR1HASP ADSL APAF1 CROCC SHB ZNF93 DOCK6 ELAVL1 DNAH17 TXNL4B DNAJC4 ATXN1
ZNF839 USP14 BMP4 GPR161 RAC2 CMKLR1 AIPL1 YRDC PTGES GNPDA1 TSPAN3 DMP1 DSP HNRNPDL HLA-DRA RAB3GAP1 ASMT HRH3 GAL BAZ2A CASP6 VAV3 CHD3 PVRIG EPHA3
KCND3 CD4 FGA ZPBP ALX3 ZNF232 ABHD4 METRN ING1 AASDHPPT INF2 ERG28 B3GALT1 NIPSNAP1 OXA1L FAM32A ELK4 DPH5 MOG CCHCR1 PDE4DIP DMTF1 PTPRJ BAHCC1 LOC100170939
ZP2 AGK DTX3 ARHGAP25 ZNF84 DAXX KXD1 NALF2 ALDOC CDK5RAP3 P3H2 ZRSR2 HUNK CASP1 PUM2 ARHGAP32 CDC14A CTRL EDA RFX5 CSNK2A1 COL6A1 REG1CP ABO CYTH2
CLN3 DYRK1B AFF1 HMG20B ACTR2 DBP JMJD6 ADCY2 NOC2L FBXO11 PCM1 ALPK1 B3GNT1 FBLN2 FGFR2 LPGAT1 PRB1 SMNDC1 ELMO1 NUSAP1 DNAI2 CACNA1I CD244 PRDX6 MYO10
ERBIN ZNHIT1 FHL2 EIF2AK1 HLA-DMA TUBB6 ADD3 CXCR1 MNAT1 ASB9 FAM171A1 ZSCAN12 ADAMTS9 ATP9A DMAC2L ATP2A3 P2RY13 ATP5MG FOXM1 METTL4 TRAPPC6A ASGR1 HFE NPAS2 TAF6
RPAP1 IGF2R
